ZIC3 OE HUVEC HUMAN GSE79306 RNASEQ DOWN
Homo sapiens, ChEA3 benchmark signatures

Content: genes that go down after a single transcription factor is knocked out, knocked down or overexpressed (GEO study)

Genes (447):
SERF2 PLXND1 EIF2S2 RPL13A LMNA IL13RA1 ANXA6 GRN COX7C CIRBP LTBP3 USP22 BGN HYOU1 RPS4X UQCRB APEX1 SDF4 LMNB2 NPIPB5 RGPD5 RGL2 BCKDHA RPS27 MLLT6
PFDN5 EID1 ESM1 MXRA7 TGFBR2 SARS2 RPL22 RPL18 GNG11 MCAM MGAT4B RPS3 LAMP1 EPN1 RAD23B CRIP2 TMBIM1 VWF TM9SF1 TPI1 IGFBP5 ACTN4 MYL12B ANP32A PTMA
SOX18 TLN1 RPL6 PKM TTYH3 AP2M1 ESAM DDX23 MTRNR2L8 ACTN1 AKT1 COL18A1 EEF2 BLOC1S5-TXNDC5 BSG PRDX2 SLC25A6 SEPTIN6 EFNB2 PCBP1 H1-10 DIPK1B RPS29 CYB5R3 EPAS1
HAPLN3 EIF6 TMEM259 SERPINE1 VASP TJP2 UBA52 CTNNB1 CENPB FBLIM1 TUBB6 SZRD1 NQO1 RPL14 TM4SF1 S100A10 CDH5 GAPDH HLA-A CDC42 RPL8 SLC39A7 JUP HSBP1 ENO1
STK25 EGFL7 NID1 ZIC3 CAVIN1 RGS3 TPM4 DDB1 RPS2P5 HMGA1 RPLP2 HERC3 TMSB10 RHOA LRP10 RPL37 AFAP1 EIF4G1 MT-ND2 RPL17 PECAM1 ICAM2 CCDC71L GNAS ACTB
FADS2 CCT6A VARS1 TIE1 XRCC6 NIBAN2 RPS11 UBB NCLN MTATP6P1 YWHAE SOX4 RPS15A BAG6 PGK1 RSL24D1 SLC44A2 PPIA DYSF PCBP2 NACA CLU RPL35 WDR82P1 ACADVL
STMN1 RPL38 TMSB4X RPS28 RPL7A HSP90AB1 TUFM COMT QSOX1 ADGRA2 RPS20 EIF5A ENG FLT4 TARS1 RAPGEF1 HNRNPU POLR2E FTL MYL12A ATP5MC2 COPS6 NES RPL27A UPF1
RPN1 RPL35A CD2BP2 TUBA1B CAVIN2 CALR TMED9 GTF2IP4 PPIB IGFBP4 RPS25 RACK1 PSMA1 RPL36 NFE2L1 IFITM2 HNRNPUL2 COL4A1 JUND PEA15 TXNRD1 ARHGAP23 PLCG1 STIP1 MT-CO2
SEC14L1 PTBP1 HDLBP TUBB4B MARCKS ABL1 COTL1 CDC37 VIM CAPZB SEMA3F PGD TBC1D4 CD34 LAMC1 YBX1 ARF1 HNRNPAB PPP1R16B RPS2 SLC3A2 RPS17 RPL37A PXDN ZC3H7B
SLC22A5 MAP4K4 ROBO4 HSP90B1 HSPA5 SMN1 FAM43A RPS23 H3-3A CTSB HNRNPC TAGLN2 RPL27 MAZ HNRNPD PLOD1 PDIA6 RPS16 NME2 PTMS GAA CD63 EHD2 HLA-C CKAP4
RPL10A EIF3C HDGF SQSTM1 CD99 PIM3 P4HB RPL28 RHOB PDGFB RPL11 PGF HNRNPH1 SEMA6B ECE1 IFITM3 RPS10 GANAB H1-0 AKR1B1 RTN4 EPHA2 ARHGDIA COL4A2 SRSF3
PTTG1IP CDK16 CCN1 MT-ND6 PROCR RPS15 RPL41 RAB13 EDF1 MMP14 MAGED2 ATN1 NUCB1 RPL34 HTRA1 GNAI2 MTCH1 PPP1R14B FSTL1 EEF1G SDHA RPL29 COL1A2 HLA-E RAB1B
ACVRL1 MT-ND3 FTH1 ANXA2 SAR1A MYH9 PUF60 YIPF3 RCN3 RPL31 HNRNPUL1 MFRP HSPB1 PFKP HLA-B APP EEF1A1 YWHAB CFL1 ACTG1 CD81 PDIA4 ACE GNB2 PDLIM1
HNRNPA3 LASP1 RPS19 AARS1 HNRNPK TSPAN14 ADAM15 IGFBP2 KHDRBS1 TXNDC5 EFEMP1 RDX FAU RPS9 IGFBP7 CNBP CCN2 RPS26 RPL30 CTNNA1 P3H3 SSR2 C1QBP STING1 SRP14
PFN1 EIF3B MAGED1 ARF5 CLEC14A RRBP1 A2M OS9 ITGA5 CALM3 HNRNPM GNB1 FSCN1 SPARC COX4I1 VASH1 FLNA ISY1-RAB43 PDAP1 LDHB PRRC2A RPS6 RPLP1 MXD4 EIF3F
ZYX CTSD RPL32 HNRNPA2B1 ARPC1B SELENON CSRP1 CRIM1 NPM1 HSP90AA1 TGM2 RPL21 MT2A UROD RPL19 MGP TUBB2A YBX3 TRIM28 MYL6 UBTF SURF4 MYO1E PLD3 APLN
MSN MAP3K3 RPL3 KIF1C TAF15 TPM3 FDPS DDOST ALDOA PGAM4 OAZ1 RPL26 RPL5 CD151 BMP4 ARL6IP4 UBC RPL15 ANKRD1 MBD3 NOTCH4 RPS8 AKAP12 RPL7 EIF4H
PEDS1-UBE2V1 SHC1 RHOC EIF4A1 SERPINH1 RPL4 TPT1 LZTS2 FURIN MMP2 UACA LGALS1 RPL23AP42 FADS3 NME4 HNRNPA1 VCP EHD4 ANPEP DBN1 P3H1 HNRNPL
